HIV-1 latency promoting genes in C11
Homo sapiens, BioGRID ORCS

KO of hit genes results in increased expression of HIV-1 proviral DNA encoding a GFP reporter. The reporter is silenced in the latent state, loss of the gene causes increased GFP expression indicating loss of the latent state

Cells: C11 (T-lymphoblastic leukemia cell line)
Setup: Timecourse, 14 Days
Phenotype: response to virus
Library: GECKO v2 (CRISPRn, knockout, Cas9)
Format: Pool, phenotype screen
Genes scored: 1156
Analysis: Log2 Fold Change (L2FC)
Study: Yang X (2020), PMID 32924251

Hits (1155):
SERBP1, PEBP1, UBB, FKBP3, BRD4, BRD2, SLC25A3, ZDHHC16, KRT35, CNTNAP1, PRKCA, ZBED11, ERI2, SCOC, MIR1262, POLR2A, H4C3, PACS2, OR51F2, HENMT1, MEPE, CAVIN2, OR52H1, KCNG3, MIR1285-2,
SCG3, DAB2IP, LINGO2, WNT2, OR2T1, FAN1, MIR6870, FHL1, DEFB104B, BHLHE40, CNOT12, ST7L, PHF12, ENDOD1, FYN, TRIM67, FGF1, TAC3, TMEM86A, SLC25A10, NR6A1, LGALS9, MIR5009, C4orf51, C16orf96,
KCTD1, MIR103B1, CTSA, CD93, BAZ1B, SFXN2, PALS2, ENKUR, CKLF-CMTM1, FBLN5, MIR548AS, HMCES, LDLRAP1, CCDC88A, TSPAN17, MIR4279, THSD7B, RAB11FIP3, PIGS, PGLYRP1, LBX1, SCRN1, MUC21, FAM220A, OR4D11,
GALNTL6, ARMCX5-GPRASP2, TLE1, BTNL9, ARHGEF5, VEPH1, PPTC7, CDK8, STMN1, OR5D18, RAB3IP, ISL2, MIR4804, CYTH2, TNF, TMPRSS6, LRRC40, MIR6886, C6orf132, ABLIM1, TMEM37, KIAA0513, TMTC3, MIR6876, FAM47B,
FABP2, DGKD, TNFRSF21, TEX36, H1-8, ADRA2A, CCDC8, RNF175, PAPSS2, NCALD, MIR588, MIR18A, ACVR1B, ZNF239, NonTargetingControlGuideForHuman_0420, NonTargetingControlGuideForHuman_0022, NBEA, MASP2, LRCH1, MIR373, GRM1, AKR1B1, ACSS2, ZNF280C, VAV1,
TCF4, SULT1A2, SLFN11, SLC25A4, SLC25A36, KRTAP4-9, MIR498, EIF1AD, DENND4C, CTNND1, ADAMTSL1, RSAD1, MSANTD3, MED12, LCNL1, MIR187, GIPR, GANC, CD69, ATAD3A, ARHGAP6, SLCO4A1, SFTPA2, PPP2R3A, MAB21L2,
LHFPL4, MIR6508, FUT4, FNTA, C3orf62, LINC02915, WNT5A, TMEM179B, OR6B2, MRPL33, KCNK5, MIR4536-2, HPX, FREM3, FAM9B, CHD6, CCL7, THY1, SUPT3H, SLIT1, SLC30A1, REV1, PPIAL4G, OPTC, MIR6086,
GNA11, FLVCR2, EHD3, ZNF804A, ZNF264, XCL1, UQCRH, TFAP2B, DDI2, RPL27A, PAQR4, PANK4, SUSD6, MIR6730, MIR5690, MIR5682, MIR4534, MIR3907, MIR3137, MIR1208, H2AC1, HGF, GKN1, CYP11B1, CAMTA2,
RPP38-DT, ARG1, ZNF280A, TXNDC11, TLR3, SH3GL3, PYCR3, PRKAR1B, PCDHB16, OR52M1, NR1I3, NPHP4, NCOA3, MRE11, MATR3, LTB4R, KIF6, MIR6069, MIR4673, MIR3074, MIR1290, HNRNPDL, HDGFL3, FAM170B, DGKQ,
CTRL, CGGBP1, CCAR2, C10orf53, BAG4, TATDN3, SYNRG, SPTLC1, POM121L12, PLAGL1, PANX3, OR6M1, OBSCN, NonTargetingControlGuideForHuman_0628, MAP3K5, LYVE1, LY6G6D, KRT34, ITSN1, IRX1, IL22RA2, IK, IDO1, MIR3164, MIR1294,
HMGB3, EPC1, ADGRE3, ATF7IP, ARL5A, ADIRF, ACTBL2, YWHAG, UNC79, SPRR1B, SPINT2, SLC26A1, SIRT3, SERINC2, ROCK2, PPP1R3D, PLD5, PAAF1, OR5AU1, NOSIP, NLRP7, NGEF, NCEH1, MZT1, KGD4,
LRRC4B, LNX2, KRT82, KLRG1, CEP162, KDR, IFT43, IFNGR2, MIR8056, MIR576, MIR320C1, GKAP1, DPPA3, DNAJC16, CXorf38, CDH3, CCDC159, ZNG1E, C10orf71, LRMDA, MPPED2, MC2R, LIMK2, IMPG1, MIR921,
MIR6774, MIR4720, MIR411, MIR15A, GPR171, GPNMB, GLB1L3, GGT5, FGFR1, FGD1, FAM76A, DKK3, DIXDC1, DGKK, CT83, CS, CREG2, CRAT, CIDEB, CBX7, CAPN10, BBS10, ALKBH4, AKAP10, ABCG8,
AAK1, ZNF649, ZNF142, YRDC, WFDC13, WDFY1, WASF1, VWCE, VPS25, VGF, USP17L21, TUBB1, TUBA1A, TRIM32, TNNI3, TMEM233, TMEM221, TAS2R46, SRBD1, SPG7, SLCO1B1, SLC1A5, RXFP3, POP7, POLE,
PLEKHA8, PAFAH1B2, OR9A2, CIMAP1B, NSDHL, NR2E1, NANOS1, N4BP3, WNT3A, UTS2, USP17L2, UCP1, SSX2B, SRPK1, SMIM12, SKOR1, ROPN1, RASL11B, PROS1, PPIF, PLP1, OVCA2, OR4F6, OR10G3, NR1D2,
NonTargetingControlGuideForHuman_0756, NonTargetingControlGuideForHuman_0483, MET, LYPD2, LRRTM1, KIAA0586, ITGA2B, IRF6, IL18BP, IGFBPL1, MIR711, MIR6762, MIR609, MIR595, MIR509-3, MIR1976, MIR1272, HS3ST1, HPSE2, HNMT, GRIPAP1, GEMIN7, GABRA3, FTHL18P, FPR3,
FLJ45513, FAM86B2, DPY19L3, DECR2, DDI1, EOLA2, CREBRF, CHRNA4, CD1E, CCDC24, CFAP65, LINC01565, SAXO5, POU2AF2, BRINP3, ASB15, AFMID, AFF3, ABHD12B, ZNF630, ZNF609, ZNF365, ZFHX2, WDR72, WARS2,
USP32, TRPV3, TPM3, TNNI1, TMEM68, TLX1NB, TGFB2, SYCP2L, STON1-GTF2A1L, SNX15, SLC6A5, SLC35A1, SLC22A4, SIK1, SH2D7, SEMA6B, RFC1, RAB28, QRFPR, CAVIN1, PRR11, PHLDA3, PDZD11, P2RX3, NR3C1,
NMU, MICALL2, MFAP5, MAPK13, LTBR, LRTOMT, CCDC188, LIMS4, LCE3A, KRCC1, KLK9, KIF2A, KCNN1, KCNJ18, KAZALD1, IRF5, INSM2, IFI44L, HSFY2, HSD17B11, MIR6877, MIR6875, MIR632, MIR6071, MIR587,
MIR519D, MIR4439, MIR431, MIR4269, MIR3186, MIR197, MIR16-2, MIR1257, HMCN1, HLA-A, HIBCH, HAS3, GPR179, GDPGP1, GDA, FGF21, FGF20, FAM9C, FAM133B, F7, ENPP7, ENDOG, EMC6, EFHC1, EFCC1,
DZIP3, DVL3, DNAJA3, DDX43, DDX25, DCAF12L2, CYP4Z1, CYP2S1, CYB5R5, CUL4A, CRK, COL11A2, CNGA2, CLIC6, CHRD, CDCP2, RITA1, POU2AF3, BLVRA, ASB16, ARG2, ALX1, ALMS1, ALG14, ADARB1,
ADAMTS8, KRTAP5-4, KRTAP10-3, KCNF1, KBTBD11, ITPR2, IMPACT, IFNL1, MIR8058, MIR6798, MIR6767, MIR631, MIR548AQ, MIR4733, MIR3192, MIR3147, MIR1226, GPX1, GNPDA2, GIPC3, GIPC1, FAM81B, RUMY2, FAM117B, FABP1,
ETNK1, EMC8, EMC7, DUSP3, DEFB129, DCD, CXCR2, CUX1, CTAG1B, CRYM, CNTLN, CMTM3, CHRM4, CEP250, SNHG32, C6orf47, C22orf31, C1orf94, BICD2, BANP, BAGE5, B4GALT4, AZGP1, DMAC2, ASS1,
ASNSD1, ARL13B, ARHGEF7, ARAP1, ALDH7A1, ADAM33, KMT2A, CNTP3, ZNF785, ZNF582, ZNF577, ZNF503, RAB6D, VAV3, USP54, TVP23C-CDRT4, TSPAN9, TSPAN13, TRPM4, TRIM64, TMUB1, PACC1, TMEM184B, TLL1, TBX20,
TBCCD1, SS18L2, SPP1, SPINK2, SPIN2A, SPEF1, SMYD5, SMURF1, SMPD3, SLC36A4, SLC35E4, SLC16A3, SCN3A, SAMD5, S100A4, RIIAD1, PTPN14, PSG4, PLIN1, PLCXD2, PKIA, PIRT, PCDHGC5, OR7G3, OR2AK2,
OR10J1, OCM, NonTargetingControlGuideForHuman_0909, NonTargetingControlGuideForHuman_0277, NonTargetingControlGuideForHuman_0181, NMUR1, NMBR, NCOA7, NAGK, MYLIP, MOGAT3, MAP6, MAP1LC3C, FBXL9P, LINC03043, ZNF683, ZNF551, ZNF530, ZNF251, ZFPM1, YLPM1, UCKL1, TXLNA, TRPM8, TRPM5,
TRAM1, TPD52, TP53TG3C, TMEM98, TMEM41A, TMEM26, TMC8, TM9SF3, TEX264, TEX11, TESK2, TCF7, TBC1D2B, SUPV3L1, SULF1, STX1A, STX18, STAMBPL1, SNTA1, SMAD7, SLITRK1, SLC6A1, SLC43A3, SERTAD3, SCGB1A1,
S100P, RUNX3, CARMIL2, RHOXF1, PXDC1, PTX3, PSMA8, PRRT2, PRR20E, PROK1, PPP3CB, POU2F3, POMT2, PNMA6A, PLEKHS1, PLEK2, PKHD1, PINK1, PEX6, PEX26, PAXBP1, PAQR5, OGFR, CIMAP1A, NUCB2,
NonTargetingControlGuideForHuman_0705, NonTargetingControlGuideForHuman_0260, NCLN, NBL1, MUC7, MSRA, MLLT10, MEX3A, MEOX2, MARCO, LY6H, LRRC25, LPCAT2, LIMA1, LILRA4, LCE1F, KLK13, KIF7, RIC1, KANSL1, IZUMO1, ISOC2, HSPH1, HSDL2, MIR936,
MIR9-2, MIR887, MIR7846, MIR645, MIR637, MIR6077, MIR5696, MIR548A3, MIR4796, MIR4688, MIR4661, MIR4643, MIR4496, MIR4430, MIR4318, MIR3617, MIR219A1, MIR1247, HHIPL1, HAGH, GUCY2D, GPRC5D, GPD1, GPAM, GCG,
FOXE3, FHL5, FBXO3, EXTL3, ETFDH, ENO3, EBF2, DMRTA1, DCBLD1, CYB561A3, CTRB2, CSNK1G2, CSMD1, COPS4, COG6, CNTN1, CFHR5, CDY1B, CDKN1C, CCNB1IP1, CCDC149, CC2D1B, CASP12, C8orf74, C5AR1,
SRARP, C1orf162, C1orf146, METTL26, BEND3, ATP6V1H, ATN1, ATG2A, ARRDC2, ARL9, APOC4, ANKRD13A, ALG1L1P, AKIRIN1, ADK, ACP6, PPP1R17, PMP22, PLXDC2, PLA2G2E, PIGT, PGLYRP2, PEPD, PCDH9, PAX2,
PATE2, OXGR1, OSMR, OR5H15, OR51G2, OR2J3, OR1B1, NUDT6, NRSN2, NRBP2, NOS3, NOS1, NonTargetingControlGuideForHuman_0766, NonTargetingControlGuideForHuman_0676, NonTargetingControlGuideForHuman_0580, NKX2-1, NIPSNAP3B, NBPF15, NACC2, MYOG, MYEF2, MTA1, MRPS31, LIPA, LHX5,
LDHAL6A, LCE3C, KLHDC1, CCDC183, ITK, ISG20, IL31RA, IKBKG, IFNAR2, HTRA3, MIR8071-2, MIR7-3, MIR6733, 102465432, MIR542, MIR4771-2, MIR4760, MIR4728, MIR4698, MIR4539, MIR3928, MIR3129, MIR3117, MIR208A, MIR127,
HOXB6, HEPACAM, HAS2, HAP1, GSTZ1, GPR75, GLDN, GDI2, GAGE7, FSTL5, FOXD4, FNDC1, FMN1, TSLIG3C, LRATD1, GARIN1A, GARIN2, FAM20C, FAM168B, ERI1, ENTPD7, ENHO, ECI2, DOP1B, DHX35,
DGKB, DEFB103B, DEF8, DCTN3, CYTH3, CYP2A7, CTXN1, CPA4, CLEC9A, CKMT1A, CHST1, CHGA, CENPO, CEMP1, CCL4L2, CARF, DCPH1, MCEMP1, HEATR9, BTC, BPIFB1, BNC1, ATP8B4, ATP1A4, ANKRD28,
ANKRD10, AMOTL1, ALKBH1, ALDH3B2, AK7, ABCE1, ABCA3, ZRANB1, ZNF662, ZNF444, ZNF333, ZNF200, ZFYVE1, VSIG10, VCX3B, USP17L5, USP17L30, UBE2Q2, UBAP1L, TRNP1, TRIM61, TRIM5, TRIM28, TMEM150B, TESPA1,
TCP10L, TBC1D14, TAX1BP3, SYS1, SRFBP1, SPRED2, SMR3B, SLC7A6, SLC25A41, SFTPA1, SEMA4A, SEC31B, SASH3, RTN2, CPLANE2, RNF7, RINL, REXO1L1P, RCL1, RBMY1J, RASA3, RAB4B, PTP4A1, PTGFRN, PSRC1,
PROSER2, PRKAR2A, PRICKLE3, PRDM12, PRB3, GABPB2, CMTR2, FNIP2, FNDC3A, FBN1, FAU, FAM184A, EVC2, EPHX4, EMG1, ELMO2, EIF3E, DSCC1, DRG1, DDX59, CYB5R4, CXorf49B, CXCL3, CTPS2, CSTB,
CPVL, CPS1, COX4I2, COL4A1, CMTM8, CLC, CHD1L, CEP104, CDO1, CDH26, CDC42EP4, CARD17P, CAPN9, CAB39L, CA14, LINC02907, IRX2-DT, GLMP, C1orf198, C19orf73, ERG28, FERRY3, CABCOCO1, BTBD10, BRICD5,
BLOC1S3, BCL2L13, BAIAP2L1, ATP1B1, ATL3, ARSI, ARID4A, ARFIP2, AP3S2, ANXA8L1, AIM2, ADAM8, ACTR2, ACSL5, ACER1, ZXDC, ZNRF3, ZNF835, ZNF589, ZNF467, XPO6, WNT5B, WFS1, WDR93, VSIG4,
USP19, UGT1A9, UBLCP1, TXNRD2, TWF1, TUBAL3, CFAP46, TPSG1, TMEM59, CDC50A, TMEM205, TMEM168, TIAM1, TECTB, TCTN1, TARBP1, SV2C, SSUH2, SRP54, SPRY1, SP8, SOX5, SMARCE1, SLC22A5, SLC17A8,
SLC16A8, SGMS2, PRAG1, POMK, SFR1, SERPINA5, SEC24C, SCGB3A2, RPS23, RPP25L, RPL36A, RNF5, RNASE13, RNASE10, RHOBTB3, RASEF, PRR13, PRPF6, PRPF31, PROM1, PRCP, PLCB1, PINLYP, PHGR1, PGPEP1L,
PDIA5, PCSK6, PCDHB6, PCDHA12, PADI4, PABPC1L, OSBPL7, OR6V1, OR2T3, OR2B11, OPRM1, NSA2, NRDE2, NonTargetingControlGuideForHuman_0987, NonTargetingControlGuideForHuman_0774, NonTargetingControlGuideForHuman_0545, NonTargetingControlGuideForHuman_0068, NNT, NKX2-8, NDUFB5, NCR3LG1, MTCH2, MPLKIP, MLLT11, MLANA,
METTL6, MED11, MBD3L5, MBD3L1, MBD2, MAPK15, MANBA, LSAMP, LRRC37B, TRIM67-AS1, LIPE, LCE1C, LAMC1, KRT71, ECPAS, KCTD17, ITPRIP, INO80D, IL3RA_Y, IL17RE, HTR3D, HSPA13, MIR7109, MIR6728, MIR573,
MIR5702, MIR548D1, MIR519A2, MIR4704, MIR4685, MIR4438, MIR4431, MIR3909, MIR3677, MIR3200, MIR3191, MIR3133, MIR3119-2, MIR1181, MIRLET7I, HPCAL4, HOXB7, HOXA10, HK3, HAUS6, GTF2B, QTMAN, GRHL2, GPR151, ADGRA3,
GMPR, GGCX, GEMIN4, GATAD2A, GAS2L3
